CPC008 HCC515 6H-ncgc00167094-01-10.0
Homo sapiens, Enrichr library LINCS L1000 Chem Pert

Set type: genes differentially expressed after treatment with a drug or compound
Resource: https://clue.io/

Up-regulated or higher (59):
- RPL18 (ribosomal protein L18)
- SLC3A2 (solute carrier family 3 member 2)
- LMO4 (LIM domain only 4)
- INF2 (inverted formin 2)
- IKBKE (inhibitor of nuclear factor kappa B kinase subunit epsilon)
- IL13RA1 (interleukin 13 receptor subunit alpha 1)
- UTP14A (UTP14A small subunit processome component)
- NOSIP (nitric oxide synthase interacting protein)
- IL16 (interleukin 16)
- PLXNA1 (plexin A1)
- EDA2R (ectodysplasin A2 receptor)
- PDGFRA (platelet derived growth factor receptor alpha)
- L1CAM (L1 cell adhesion molecule)
- CCL25 (C-C motif chemokine ligand 25)
- PPP1R14B (protein phosphatase 1 regulatory inhibitor subunit 14B)
- RREB1 (ras responsive element binding protein 1)
- PKLR (pyruvate kinase L/R)
- APMAP (adipocyte plasma membrane associated protein)
- CRTC3 (CREB regulated transcription coactivator 3)
- NSUN5 (NOP2/Sun RNA methyltransferase 5)
- HNF4G (hepatocyte nuclear factor 4 gamma)
- CPD (carboxypeptidase D)
- IL6ST (interleukin 6 cytokine family signal transducer)
- TAPBPL (TAP binding protein like)
- NSUN6 (NOP2/Sun RNA methyltransferase 6)
- TBC1D1 (TBC1 domain family member 1)
- CHRNA2 (cholinergic receptor nicotinic alpha 2 subunit)
- XPNPEP1 (X-prolyl aminopeptidase 1)
- HERC6 (HECT and RLD domain containing E3 ubiquitin protein ligase family member 6)
- NR4A3 (nuclear receptor subfamily 4 group A member 3)
- PAX4 (paired box 4)
- ARL6IP1 (ARL6 interacting reticulophagy regulator 1)
- ABCF2 (ATP binding cassette subfamily F member 2)
- IKZF1 (IKAROS family zinc finger 1)
- AGRN (agrin)
- FRMPD1 (FERM and PDZ domain containing 1)
- NOP14-AS1 (NOP14 antisense RNA 1)
- WNT7A (Wnt family member 7A)
- CACNA1D (calcium voltage-gated channel subunit alpha1 D)
- ATP2C1 (ATPase secretory pathway Ca2+ transporting 1)
- CA14 (carbonic anhydrase 14)
- CEP76 (centrosomal protein 76)
- ASPN (asporin)
- JAG1 (jagged canonical Notch ligand 1)
- LAP3 (leucine aminopeptidase 3)
- APOE (apolipoprotein E)
- RPL31 (ribosomal protein L31)
- RGS5 (regulator of G protein signaling 5)
- LDB3 (LIM domain binding 3)
- BFSP1 (beaded filament structural protein 1)
- DCHS2 (dachsous cadherin-related 2)
- ATP6V0B (ATPase H+ transporting V0 subunit b)
- ARRB2 (arrestin beta 2)
- DDB1 (damage specific DNA binding protein 1)
- GATA1 (GATA binding protein 1)
- ATRX (ATRX chromatin remodeler)
- IGHM (immunoglobulin heavy constant mu)
- OR10J1 (olfactory receptor family 10 subfamily J member 1)
- PLCE1 (phospholipase C epsilon 1)

Down-regulated or lower (48):
ABCC8, ABCG1, ADCK2, AGRN, AHCYL2, ALX4, ARFGAP1, ARHGDIA, ARID3B, ASGR1, ATP5PD, ATP9A, AURKA, BCR, BDH2, BHMT2, BIN1, BLMH, CALCB, CAPNS1, CAPRIN1, CCL5, CCND3, CHRNA5, CLEC16A,
DDX27, DYNLL1, EHMT1, GABBR1, GCAT, GMNN, GNA15, GRIK5, HCG4B, HTT, KIR3DX1, NREP, PCM1, RRN3, TFDP1, TMEM109, TUBB6, ZNF783, ZNHIT2, ZSCAN12, ZSCAN16, ZYX, ZZEF1
